Organism: Homo sapiens
Source: Enrichr library LINCS L1000 Chem Pert
Set type: genes differentially expressed after treatment with a drug or compound
Resource: https://clue.io/

Up-regulated or higher (22):
- AOX1 (aldehyde oxidase 1)
- GPRASP3 (G protein-coupled receptor associated sorting protein family member 3)
- EP300 (EP300 lysine acetyltransferase)
- ALDH6A1 (aldehyde dehydrogenase 6 family member A1)
- DNAJC4 (DnaJ heat shock protein family (Hsp40) member C4)
- APOOL (apolipoprotein O like)
- HSPH1 (heat shock protein family H (Hsp110) member 1)
- NREP (neuronal regeneration related protein)
- ALDOB (aldolase, fructose-bisphosphate B)
- DICER1 (dicer 1, ribonuclease III)
- CPD (carboxypeptidase D)
- PAX4 (paired box 4)
- MELK (maternal embryonic leucine zipper kinase)
- PLCE1 (phospholipase C epsilon 1)
- ADH5 (alcohol dehydrogenase 5 (class III), chi polypeptide)
- AASS (aminoadipate-semialdehyde synthase)
- PTK2B (protein tyrosine kinase 2 beta)
- HCG4B (HLA complex group 4B)
- RRP1B (ribosomal RNA processing 1B)
- BSPRY (B-box and SPRY domain containing)
- BAX (BCL2 associated X, apoptosis regulator)
- CEP76 (centrosomal protein 76)

Down-regulated or lower (18):
- ABCE1 (ATP binding cassette subfamily E member 1)
- CCDC59 (coiled-coil domain containing 59)
- CD24 (CD24 molecule)
- COCH (cochlin)
- CYSLTR2 (cysteinyl leukotriene receptor 2)
- HTR5A (5-hydroxytryptamine receptor 5A)
- ID4 (inhibitor of DNA binding 4)
- KIAA0509
- KLK13 (kallikrein related peptidase 13)
- KRT16 (keratin 16)
- LPCAT4 (lysophosphatidylcholine acyltransferase 4)
- NAV2 (neuron navigator 2)
- NRCAM (neuronal cell adhesion molecule)
- NRXN2 (neurexin 2)
- PPIA (peptidylprolyl isomerase A)
- TCF12 (transcription factor 12)
- TP53BP1 (tumor protein p53 binding protein 1)
- ZNF821 (zinc finger protein 821)

Gene list: CPC006 HA1E 6H-BRD-A83255679-20.0
